# CRY2

Organism: Homo sapiens
Source: CM4AI KOLF21J CRISPRi Gene Perturbation Atlas, Harmonizome

Up-regulated genes (221):
ACE2 ACER1 ADAM2 ADGRB1 ADGRG3 AGBL4 AGRN AHSP AKR7A3 AMBP ANXA2R APOH ARG2 ARMS2 ATXN1L AVPI1 B3GNT7 BIRC3 BPIFB1 BTG4 C10orf105 C11orf71 C1orf87 C2CD4A CA1
CACNA1I CACNG3 CAV1 CCNA1 CD274 CD300A CD300LF CDK5RAP2 CFAP107 CFAP210 CHD7 CHGA CHRNA10 CIROP CKM CLDN9 CNTD1 COL20A1 COL6A5 COPS7B COX7A1 COXFA4L3 CPEB2 CPHXL2 CSAG3
CSF1 CSF2RB CT55 CTXN2 CYP51A1 DES DFFA DGAT2L6 DUXA EBLN1 EHF EIF2S3B ENPP3 ENPP6 ENTHD1 ERMN FABP9 FAM177B FER1L5 FER1L6 FGG FIMP1 FKBP7 FOXN4 FUT2
FUT6 GAD2 GATA3 GATA6 GBP6 GGN GLMP GOLGA6D GOLGA8H GPBAR1 GREM1 GSC2 GSTT4 GUCY2F H2BW2 H4C1 HAT1 HCN2 HGFAC HMGCLL1 HPR HRG HRH4 HSD11B1 HTD2
HUNK IGFL3 IL33 IRAG2 IRF8 KAT7 KHDC3L KLHL1 LBX2 LCOR LMNTD1 LMOD2 LOC124906010 LRRC2 LTB LY96 LYVE1 MAP3K7CL MCHR1 MCHR2 MINDY4B MMP20 MMP3 MNX1 MSANTD1
MSX1 MYBPC3 MYF6 MYOF MYOZ2 NCF1 NLRC5 NLRP14 NOP14 NPAS4 NPIPB7 NUDCD2 NUTM2A NUTM2D NUTM2F OR2A25 OR5B12 ORM2 P2RY2 PABPC1 PAX7 PCDHA7 PCDHGA12 PDE6C PDIA2
PDK4 PIMREG PMAIP1 POLA1 POU2AF1 PROP1 PRSS37 PSMG2 PXT1 RACK1 RASAL3 RAX2 RFPL3 RGS8 RNF20 ROM1 ROPN1L RUMY3 S100A1 SAV1 SBSN SCNN1D SEMA3G SIGLEC15 SKIL
SLAMF1 SLC10A4 SLC11A1 SLC13A2 SLC17A1 SLC22A25 SLC22A6 SLC22A9 SLC2A7 SLC34A1 SLC39A5 SOX14 STPG3 TAS1R1 TEKT1 TEX19 TEX35 TEX46 TG TGM4 TLE6 TMEM225B TMPRSS12 TNFAIP3 TNFSF8
TPM2 TRIM50 TRIM59 TTPA TUBA1A UBFD1 VAV1 VCX3A VSX2 WDR97 XAF1 ZAR1L ZCCHC12 ZNF420 ZNF571 ZNF620 ZNF763 ZNF98 ZPBP ZPLD1 ZW10
